AB-32-QZ50_0.01uM
Homo sapiens, Harmonizome dataset NIBR DRUG-seq U2OS MoA Box Gene Expression Profiles

Dose=0.01uM (Novartis)

Set type: drug perturbation
Association: gene-drug perturbation associations by differential expression of gene following drug perturbation
Measurement: gene expression by RNA-seq

Increased expression (20):
PPDPF, RPLP2, TIMP1, ROMO1, RPL37A, BUD31, RPS29, HCFC1R1, RPS21, ATOX1, RPL38, MLF2, RPL28, FBXW5, NDUFA3, FTL, CCNB2, ADCK5, KRT17, TIMM17B

Decreased expression (7):
- SKA2 (spindle and kinetochore associated complex subunit 2)
- RBM5 (RNA binding motif protein 5)
- BMS1 (BMS1 ribosome biogenesis factor)
- PIAS3 (protein inhibitor of activated STAT 3)
- UBE2T (ubiquitin conjugating enzyme E2 T)
- IRF2BPL (interferon regulatory factor 2 binding protein like)
- LSM5 (LSM5 homolog, U6 small nuclear RNA and mRNA degradation associated)
